Burkholderia pseudomallei_mouse_Lung_GSE61106_microbe:287
Mus musculus, Enrichr library Microbe Perturbations from GEO

Study: GSE61106
Set type: genes differentially expressed after infection
Resource: http://www.ncbi.nlm.nih.gov/geo/

Up-regulated or higher (304):
Ifi47, Cxcl9, Nos2, Srgn, Dgat1, Cd33, Retnlg, Tapbp, Pilrb1, Fcer1g, BC100530, Gdf15, Tlr2, Plekhs1, Ccl3, Csf2, Dok2, Trem2, Cdkn3, Cyp4f18, Gpr35, Ankrd22, Stfa1, Rhou, Saa3,
Gbp7, Plin2, Aurkb, Cxcr2, Milr1, Tasl, Fcgr4, Serpinb2, Il17ra, Stfa2l1, Alox5ap, Cfb, Socs3, Trem3, Cd52, C1qc, 1110038B12Rik, Gk, Nfkbid, Casp4, I830077J02Rik, Msrb1, Sirpb1a, Clec4d, Cxcl1,
C1qa, Mxd1, Pglyrp1, Dctd, Apol10b, Il1r2, Hcls1, Slfn2, Rsad2, Marco, Adamts4, Smox, Apol9b, Ccl4, Ccl8, Mt2, Ntsr2, Sla, F10, Il1b, Retnlb, Csf3, Serpina3g, Tarm1, Gp1bb,
Plek, Cenpm, Cd300ld, Tnfrsf1b, Nfe2, Apol7a, Upp1, Apoc2, Prtn3, Chst11, Nfkbiz, Gm5150, Slc11a1, Rgs16, Trim30b, Csf2ra, Clec5a, Il10, Csta2, Fam20c, Ifit2, Ch25h, Cd177, Pygl, H2-Q8,
Apol9a, Mmp10, Ms4a6d, Ripk3, Batf, Hk3, Tmc5, Isg15, Pigr, Gpr84, Lrrc25, Noxo1, Zbtb16, Aoah, Rnase2a, LOC100505155, Adgre1, Klra17, Jaml, Irak3, Csf3r, Il1rn, Tnfaip3, Treml6, Rgs1,
Noxa1, Timp1, Rdh12, Itln1, Ninj1, Lilrb4a, Iigp1b, Sele, Serpina3m, F13a1, Wars1, Gbp3, Pira11, Cyp1b1, Gvin-ps2, Mcoln2, Bcl2l15, Orm1, Tgfbi, Slc6a13, Tlr1, Ikbke, Ubd, Serpind1, Scrg1,
Kng2, Ms4a8a, Slc2a1, Pira1, Fpr2, Celsr3, Irf7, Vnn3, Lcn2, Ccl20, Mmp25, Samsn1, S100a9, Ltf, Cxcl10, Gp2, Cdkn1a, Ctsg, Saa1, Ifi211, Tgtp1, H2-K1, Il18rap, Cstdc4, Retnla,
Sprr2d, Ccl7, Tlr13, Il4i1, Sgms2, Ccl2, Osm, Il1a, Il11, Slc2a6, Mbd1, Itgam, Orm2, Ntng2, Tcf23, Ddit4, Fpr1, Lacc1, Ifi205, Acod1, Junb, Csta3, Elane, Batf2, Fam107a,
Slc16a6, Dusp2, Selp, Tlr6, Ccl19, Itlnb, Cxcl13, Hcar2, AI607873, Plaur, Pstpip1, Themis2, Gbp10, Bcl2a1b, Tgm1, Chil3, Cp, Fmnl2, Pilra, Emilin2, Cxcl2, Stfa2, Reg3g, Zc3h12a, Cldn2,
Rab32, Tnf, Spp1, Sectm1b, Arrb2, AB124611, Ca13, Map3k6, Vav1, Slc36a1, Tap1, C1qb, Naip2, Lilrb4b, Ackr1, Pclaf, Gpr141, Slpi, Lox, Rac2, Slfn1, Camp, Pira2, Ambp, Cd300lf,
Nfkbie, Fermt3, Gpr65, Oasl2, Fst, Gbp2, Tyrobp, Pram1, Coxfa4l3, Cd14, Tnip1, Arg1, Ltb4r1, Asprv1, Clec4a1, Siglec1, Prok2, Mapk13, Spdl1, Fkbp5, Sbno2, Slc2a3, Mmp12, Nfkbia, Ifitm6,
Bcl2a1d, Pnp2, H60a, LOC432459, Lrg1, Slc7a11, Dmbt1, Ebi3, Mmp9, Selplg, Calhm6, Slc15a3, Fcgr3, Pdk4, Slc26a4, Glipr2, Noct, Xdh, Inhba, Ptx3, Fyb1, Serpina3n, H2-Q6, Bcl3, Cd274,
Ly6c1, Arg2, Ncf4, Ly6f

Down-regulated or lower (296):
Agrp, Col4a5, Nr1d1, Smim48, St8sia2, C1qtnf4, Clec11a, Cdh16, Spink4, Akap14, Pof1b, Rem1, Actc1, Chst3, Lce3f, Tbxa2r, Gstm7, Ppp1r3c, Hey1, Hamp, Npnt, Thrsp, Pcolce, Lce1d, Tcf21,
Fam124b, Lgi3, Fam25a, Gm14207, Chst7, Iyd, Tet1, Mthfd1, Cyp27a1, Gamt, Perm1, Scml4, Krt15, Slc35f3, Cd209a, Tmem117, Hpcal4, Pbld2, Cd8b1, Mxra7, Cd19, Slc38a5, Thbs3, Scube2, Shh,
Mfsd2a, Wnt7a, Mfap5, Ly6d, Mb, Tnni3, Mylpf, Fabp3, Lce1a2, Atp2a1, Lce1c, Cadm1, Izumo4, Osbpl6, Nrarp, Kcne2, Lgals7, Itga8, Scx, Yipf7, Hrc, Chst2, Pcdhb3, Atp1a2, Clec2i,
Gdf10, Tnnt3, Edn2, Rprml, Cdh13, Lypd5, Slc5a12, Tlcd5, Cd3g, Ccr6, Dlc1, Myh6, Krt4, Dpt, Ltbp3, Cd79b, Fam171a2, Plekha6, Bpifa1, Crlf1, Slc9a7, Pllp, Srpx2, Lpcat1, Cutal,
Plekhd1, Lrat, Notum, Irf4, Krt14, Esm1, Lce3c, Itprid1, Cnfn, Fzd2, Ddx25, Lrrn3, Efna1, Mybphl, Cfd, Ogn, Gm94, Matn4, Npw, Tenm4, Aif1l, Vsnl1, Inka1, Abca8a, Hmcn1,
Mmp11, Stbd1, Adh1, Evpl, Sfrp2, Fcrl2, C1qtnf2, Cxcr5, Tmem45b, Tnnc2, Lum, Glt8d2, Vtn, Calml3, Armh4, Scgb1c1, Cyp2j9, Tgfb3, Acta1, Nrn1, Magix, Gkn3, Sec14l3, Mamdc2, Hbq1a,
Gng8, Defb4, Adig, Podn, Copg2os2, Tspan15, 2900079J23Rik, Diras2, Srpk3, Acoxl, Gsg1l, Cd2, Ccdc3, Bmp4, Flrt1, H2-Ob, Gata5, Cldn11, Ppp1r1a, Upk3b, Pcolce2, Tnnc1, Mzb1, Rem2, Tmem108,
Etv5, Gypa, Mrgprf, Ncald, Lce3b, Snai2, Abra, Krtdap, Tcap, Eno3, Atp1b2, Gm14964, Tppp3, Atp13a4, Krt13, Igfbp2, Ampd1, Adipoq, Ndn, Wnt3a, Fgf1, Olfml1, Tubb4a, Npr3, Ca3,
Crym, A730054J21Rik, Kank4, Rgs9, Fcmr, Lypd3, Ntn4, Hdhd3, Ckm, Plxdc1, N28178, Krt23, Rptn, Nrep, B130024G19Rik, Rnase4, Scn7a, Irx5, Adamts10, Fbln1, Crct1, Tex14, Pcp4l1, Wscd1, Pde5a,
Cidea, Loricrin, Asb2, Wfdc1, Pcdha7, Pdlim3, Snx22, Col17a1, Tmem200a, Kprp, Lypd2, Slc27a3, Klhl41, Cox7a1, Tnfrsf13c, Slc7a10, Lce3a, Itgb1bp2, Cidec, Gpr34, Fam171b, Col16a1, Cyp2a5, Gjc2, Rtn4rl1,
Pla2g1b, Tnni2, Fez1, Pon1, Aard, Adh7, Ces1f, E230020D15Rik, Ces1e, Hhatl, Ckmt2, Calm4, Gprasp2, Phex, Hsbp1l1, Sh3rf2, Ahsp, Col8a1, Dclk3, Atp2a3, Ppp1r14a, Cox8b, Serpinf1, Tnfrsf19, Actg2,
Pigz, Csrp3, Mfap4, Samd12, Myl7, Col14a1, Pou2af1, Cyp4a12b, Ociad2, Myh8, Slc4a1, Wnt2, Cd3d, Gap43, Tmem178, Susd4, Aplnr, Ushbp1, Bex2, Spon2, C230098O21Rik
